Gene list: LJP006 MCF7 24H-QL-X-138-0.12
Species: Homo sapiens
Database: Enrichr library LINCS L1000 Chem Pert
Set type: genes differentially expressed after treatment with a drug or compound
Resource: https://clue.io/

Up-regulated or higher (42):
- PIK3IP1 (phosphoinositide-3-kinase interacting protein 1)
- IGFBP7 (insulin like growth factor binding protein 7)
- NPTX2 (neuronal pentraxin 2)
- MT1G (metallothionein 1G)
- LEF1 (lymphoid enhancer binding factor 1)
- SORL1 (sortilin related receptor 1)
- TRIM2 (tripartite motif containing 2)
- MT1H (metallothionein 1H)
- EFNA1 (ephrin A1)
- CD44 (CD44 molecule (IN blood group))
- SLC12A2 (solute carrier family 12 member 2)
- H1-2 (H1.2 linker histone, cluster member)
- MT1E (metallothionein 1E)
- MMP7 (matrix metallopeptidase 7)
- MT1F (metallothionein 1F)
- FGFR2 (fibroblast growth factor receptor 2)
- GRB7 (growth factor receptor bound protein 7)
- SPARC (secreted protein acidic and cysteine rich)
- FOS (Fos proto-oncogene, AP-1 transcription factor subunit)
- KDM3A (lysine demethylase 3A)
- DEPTOR (DEP domain containing MTOR interacting protein)
- CRIP2 (cysteine rich protein 2)
- LMO2 (LIM domain only 2)
- COQ8A (coenzyme Q8A)
- TXNIP (thioredoxin interacting protein)
- CHN1 (chimerin 1)
- SEZ6L2 (seizure related 6 homolog like 2)
- SERPINE1 (serpin family E member 1)
- STAT1 (signal transducer and activator of transcription 1)
- PNRC1 (proline rich nuclear receptor coactivator 1)
- H2AC25 (H2A clustered histone 25)
- ACTN1 (actinin alpha 1)
- MT1HL1 (metallothionein 1H like 1)
- CLEC11A (C-type lectin domain containing 11A)
- CEMIP (cell migration inducing hyaluronidase 1)
- MT1X (metallothionein 1X)
- QPCT (glutaminyl-peptide cyclotransferase)
- CCNG2 (cyclin G2)
- TGFBI (transforming growth factor beta induced)
- KBTBD11 (kelch repeat and BTB domain containing 11)
- RFX5 (regulatory factor X5)
- CCL20 (C-C motif chemokine ligand 20)

Down-regulated or lower (77):
- CX3CR1 (C-X3-C motif chemokine receptor 1)
- SFN (stratifin)
- ALDH1A2 (aldehyde dehydrogenase 1 family member A2)
- BNC2 (basonuclin zinc finger protein 2)
- IGKC (immunoglobulin kappa constant)
- HLA-DQA1 (major histocompatibility complex, class II, DQ alpha 1)
- ME1 (malic enzyme 1)
- OGN (osteoglycin)
- SLIT2 (slit guidance ligand 2)
- KRT14 (keratin 14)
- GBP1 (guanylate binding protein 1)
- NOVA1 (NOVA alternative splicing regulator 1)
- TUBB2A (tubulin beta 2A class IIa)
- SLC7A11 (solute carrier family 7 member 11)
- CORO1A (coronin 1A)
- EFNB2 (ephrin B2)
- LUM (lumican)
- CDC42 (cell division cycle 42)
- CHST2 (carbohydrate sulfotransferase 2)
- ANXA2 (annexin A2)
- FRS2 (fibroblast growth factor receptor substrate 2)
- CILP (cartilage intermediate layer protein)
- COL3A1 (collagen type III alpha 1 chain)
- ODC1 (ornithine decarboxylase 1)
- FBLN1 (fibulin 1)
- ASNS (asparagine synthetase (glutamine-hydrolyzing))
- RUNX1T1 (RUNX1 partner transcriptional co-repressor 1)
- PFN2 (profilin 2)
- FABP5 (fatty acid binding protein 5)
- HSPB8 (heat shock protein family B (small) member 8)
- LRRC17 (leucine rich repeat containing 17)
- ACTG2 (actin gamma 2, smooth muscle)
- CLIC5 (CLIC family member 5)
- G0S2 (G0/G1 switch 2)
- ADH1B (alcohol dehydrogenase 1B (class I), beta polypeptide)
- AKR1C1 (aldo-keto reductase family 1 member C1)
- TGFB3 (transforming growth factor beta 3)
- TMEM176B (transmembrane protein 176B)
- DCN (decorin)
- MLLT11 (MLLT11 transcription factor 7 cofactor)
- NR2F1 (nuclear receptor subfamily 2 group F member 1)
- COL5A1 (collagen type V alpha 1 chain)
- ALAS1 (5'-aminolevulinate synthase 1)
- ADRB2 (adrenoceptor beta 2)
- AK1 (adenylate kinase 1)
- FKBP14 (FKBP prolyl isomerase 14)
- GNAI1 (G protein subunit alpha i1)
- MMP12 (matrix metallopeptidase 12)
- SNX7 (sorting nexin 7)
- ETS1 (ETS proto-oncogene 1, transcription factor)
- COL14A1 (collagen type XIV alpha 1 chain)
- KLK11 (kallikrein related peptidase 11)
- FLRT2 (fibronectin leucine rich transmembrane protein 2)
- ITM2A (integral membrane protein 2A)
- AGAP1 (ArfGAP with GTPase domain, ankyrin repeat and PH domain 1)
- ATF5 (activating transcription factor 5)
- SOX9 (SRY-box transcription factor 9)
- CAPN1 (calpain 1)
- AKAP12 (A-kinase anchoring protein 12)
- COL6A3 (collagen type VI alpha 3 chain)
- NAV3 (neuron navigator 3)
- NRN1 (neuritin 1)
- CST7 (cystatin F)
- KLF4 (KLF transcription factor 4)
- IGHMBP2 (immunoglobulin mu DNA binding protein 2)
- MFAP4 (microfibril associated protein 4)
- CCT2 (chaperonin containing TCP1 subunit 2)
- PLBD1 (phospholipase B domain containing 1)
- GJA1 (gap junction protein alpha 1)
- HPGD (15-hydroxyprostaglandin dehydrogenase)
- PLAAT3 (phospholipase A and acyltransferase 3)
- FASN (fatty acid synthase)
- BIN1 (bridging integrator 1)
- AKR1C2 (aldo-keto reductase family 1 member C2)
- ANXA1 (annexin A1)
- FMO2 (flavin containing dimethylaniline monoxygenase 2)
- ABCA8 (ATP binding cassette subfamily A member 8)
